genistein-268
Homo sapiens, Harmonizome dataset CMAP Signatures of Differentially Expressed Genes for Small Molecules

Set type: small molecule perturbation
Association: gene-small molecule associations by differential expression of gene following small molecule perturbation
Measurement: gene expression by microarray

Increased expression (100):
SLC25A28, ABCC3, YIPF6, ARHGAP19, RASSF7, CLASP2, GEMIN4, IFFO1, ANKZF1, RNF24, HSP90B1, CHPF2, XYLT2, TSSK2, WDR13, TEDC2, CA9, TTLL4, SGK1, BTD, ADAM22, LIG3, VPS39, UBE4B, SURF2,
DXO, ESR2, N4BP1, B4GALT6, MED1, DUS2, SLC4A2, TMPRSS2, GK, LUZP2, DHX34, KBTBD4, CACNG4, ZNF668, MTARC1, SPTBN1, PLGRKT, NUP42, FRMD1, CHRM4, RRBP1, ADAM12, RUNX1, FSD1, LZTS3,
MED14, MBNL2, MPPE1, RAPGEFL1, PPP2R1B, HIVEP3, RREB1, SH3BP2, SSX1, ADAP1, GADD45B, GPR19, SAFB, IFI27, WDR18, SHB, PGBD5, CPSF1, GIT2, NRGN, PART1, CRYAA, FXR2, PSMD11, ACAA2,
PCDHB3, LAMA3, ERCC1, IL9R, ARHGEF28, MON1B, MRNIP, TFE3, EHD2, LMF1, PARVA, PPARD, TRIM23, CBX2, RAB33B, RECQL5, FGFR2, DYRK4, RRP12, WHR1, CAPN10, DHX8, HSPA4, MICB, GNA11

Decreased expression (96):
- A4GALT (alpha 1,4-galactosyltransferase (P1PK blood group))
- ADAMTS2 (ADAM metallopeptidase with thrombospondin type 1 motif 2)
- ADAMTS5 (ADAM metallopeptidase with thrombospondin type 1 motif 5)
- AGMAT (agmatinase (putative))
- AK5 (adenylate kinase 5)
- ALOX15B (arachidonate 15-lipoxygenase type B)
- ALPK1 (alpha kinase 1)
- APOBEC2 (apolipoprotein B mRNA editing enzyme catalytic subunit 2)
- APOBEC3C (apolipoprotein B mRNA editing enzyme catalytic subunit 3C)
- ARSF (arylsulfatase F)
- ATP6V1G2 (ATPase H+ transporting V1 subunit G2)
- ATP8B1 (ATPase phospholipid transporting 8B1)
- ATXN2L (ataxin 2 like)
- ATXN3L (ataxin 3 like)
- BCAS1 (brain enriched myelin associated protein 1)
- BDKRB1 (bradykinin receptor B1)
- BEST2 (bestrophin 2)
- CACNA1S (calcium voltage-gated channel subunit alpha1 S)
- CACNG2 (calcium voltage-gated channel auxiliary subunit gamma 2)
- CADPS (calcium dependent secretion activator)
- CD5 (CD5 molecule)
- CD79A (CD79a molecule)
- CHD5 (chromodomain helicase DNA binding protein 5)
- CHST8 (carbohydrate sulfotransferase 8)
- CLSTN2 (calsyntenin 2)
- CLXN (calaxin)
- CNTNAP1 (contactin associated protein 1)
- COL9A2 (collagen type IX alpha 2 chain)
- DNASE1L2 (deoxyribonuclease 1 like 2)
- DRP2 (dystrophin related protein 2)
- EDIL3 (EGF like and discoidin domains 3)
- ELP6 (elongator acetyltransferase complex subunit 6)
- EMID1 (EMI domain containing 1)
- EYA1 (EYA transcriptional coactivator and phosphatase 1)
- FGF16 (fibroblast growth factor 16)
- FGF17 (fibroblast growth factor 17)
- G0S2 (G0/G1 switch 2)
- GAL3ST4 (galactose-3-O-sulfotransferase 4)
- GALR3 (galanin receptor 3)
- GATA1 (GATA binding protein 1)
- GJC1 (gap junction protein gamma 1)
- GLB1L (galactosidase beta 1 like)
- GRIP2 (glutamate receptor interacting protein 2)
- GRM2 (glutamate metabotropic receptor 2)
- GUCA1B (guanylate cyclase activator 1B)
- GUSBP3 (GUSB pseudogene 3)
- HAVCR1 (hepatitis A virus cellular receptor 1)
- HOPX (HOP homeobox)
- HOXB1 (homeobox B1)
- HRH2 (histamine receptor H2)
- HROB (homologous recombination factor with OB-fold)
- HSPB3 (heat shock protein family B (small) member 3)
- IL12RB1 (interleukin 12 receptor subunit beta 1)
- KLHL3 (kelch like family member 3)
- KLRB1 (killer cell lectin like receptor B1)
- LRRC17 (leucine rich repeat containing 17)
- MAGEB2 (MAGE family member B2)
- MEGF6 (multiple EGF like domains 6)
- MFSD11 (major facilitator superfamily domain containing 11)
- MLXIPL (MLX interacting protein like)
- MYBPC3 (myosin binding protein C3)
- NCKAP1L (NCK associated protein 1 like)
- NIPAL2 (NIPA like domain containing 2)
- ONECUT1 (one cut homeobox 1)
- OPA3 (outer mitochondrial membrane lipid metabolism regulator OPA3)
- OR2F1 (olfactory receptor family 2 subfamily F member 1)
- PDZD7 (PDZ domain containing 7)
- PELP1 (proline, glutamate and leucine rich protein 1)
- PITPNM1 (phosphatidylinositol transfer protein membrane associated 1)
- PNOC (prepronociceptin)
- PRDM14 (PR/SET domain 14)
- PRRG3 (proline rich and Gla domain 3)
- PRSS53 (serine protease 53)
- PTPRN (protein tyrosine phosphatase receptor type N)
- RBFOX1 (RNA binding fox-1 homolog 1)
- S1PR4 (sphingosine-1-phosphate receptor 4)
- SCNN1G (sodium channel epithelial 1 subunit gamma)
- SGK2 (serum/glucocorticoid regulated kinase 2)
- SH3BP1 (SH3 domain binding protein 1)
- SLC34A2 (solute carrier family 34 member 2)
- SLC6A3 (solute carrier family 6 member 3)
- SMO (smoothened, frizzled class receptor)
- SPRYD7 (SPRY domain containing 7)
- TAGLN (transgelin)
- TEX13B (testis expressed 13B)
- TGM5 (transglutaminase 5)
- TMEM176A (transmembrane protein 176A)
- TMPRSS4 (transmembrane serine protease 4)
- TSPAN15 (tetraspanin 15)
- TSPAN32 (tetraspanin 32)
- TUBA4B (tubulin alpha 4b)
- UBTD1 (ubiquitin domain containing 1)
- USP20 (ubiquitin specific peptidase 20)
- UTP11 (UTP11 small subunit processome component)
- VTCN1 (V-set domain containing T cell activation inhibitor 1)
- WNT2 (Wnt family member 2)
